GSE68156 0 V 5 DEXTRAN MOUSE
Mus musculus, Enrichr library RummaGEO DrugPerturbations 2025

Study: GSE68156
Set type: genes differentially expressed after treatment with a drug or compound
Resource: https://rummageo.com/

Up-regulated or higher (1007):
A4gnt, Abcb6, Abcc2, Abcc3, Abcc4, Abhd11, Abo, Acaa2, Acads, Acat1, Ace2, Acer1, Acot7, Acox2, Acsf2, Acsl3, Acsm3, Acss1, Acss2, Acy1, Adcy6, Adh7, Adi1, Afap1l1, Afm,
Agmat, Ahcy, Aimp1, Akip1, Akr1b1, Akr7a5, Alad, Alb, Aldh1b1, Aldh2, Aldh5a1, Aldob, Alg6, Anapc13, Ankle1, Ankrd9, Anp32b, Anxa11, Anxa13, Ap1m2, Ap1s3, Apex1, Aqp11, Armc10, As3mt,
Ascl2, Asdurf, Asf1b, Aspg, Aspscr1, Atg101, Atic, Atp13a4, Atp5f1a, Atp5f1b, Atp5f1c, Atp5f1d, Atp5if1, Atp5mc1, Atp5mc2, Atp5pd, Atp5po, Rad54l, Aunip, Aurka, Aurkb, Axin2, B3gnt7, Baiap2l2, Bambi,
Banf1, Bard1, Bcat2, Bckdha, Best2, Bex4, Birc5, Blvrb, Bnipl, Bora, Bphl, Brca1, Bri3bp, Btf3, Bub1, Bub1b, Bzw2, C1qbp, Ca1, Ca2, Cabcoco1, Calr3, Capsl, Cbr1, Cbr3,
Cbs, Ccdc18, Ccdc34, Ccna1, Ccnb2, Ccnf, Cct2, Cct4, Cct5, Cd24a, Cd320, Cda, Cdc20, Cdc25b, Cdc25c, Cdc45, Cdc50b, Cdc6, Cdca2, Cdca3, Cdca5, Cdca7, Cdca7l, Cdca8, Cdk1,
Cdk4, Cdk6, Cdkn3, Cdo1, Cdt1, Cdx1, Cela1, Cenpa, Cenph, Cenpk, Cenpl, Cenpm, Cenpn, Cenpp, Cenpv, Cep85, Cers6, Cftr, Chaf1a, Chaf1b, Chchd5, Chdh, Chek1, Chka, Chtf18,
Ciart, Cisd3, Ckap2, Cks2, Cldn15, Cldn2, Clic6, Cln6, Clns1a, Clspn, Clybl, Cmas, Cmss1, Cobl, Cops7a, Coq8a, Cox4i1, Cox7a1, Cox7a2l, Cps1, Creg1, Crip1, Cryl1, Csad, Csrp2,
Cth, Cttnbp2, Cyc1, Cyp11a1, Cyp2s1, Cyp2w1, Cyp39a1, CYP4F22, Dbp, Dcps, Dctd, Dctpp1, Ddc, Ddx39a, Depdc1b, Dhcr24, Dhfr, Dkc1, Dnah8, Dnajb13, Dnajb7, Dnajc22, Dnph1, Dok7, Gpt,
Dpp4, Dpy30, Dscc1, Dtl, Dtymk, Dut, E2f1, E2f3, E2f7, E2f8, Ears2, Ebp, Ebpl, Echdc3, Echs1, Eci1, Eef1a1, Eef1b2, Eef1g, Eef2, Efcab11, Efna4, Eif2a, Eif2b1, Eif3f,
Eif3g, Eif3h, Eif3i, Eif3k, Eif3l, Eif3m, Eif4b, Elp3, Eme1, Engase, Entpd5, Epha1, Ephb3, Epn3, Eps8l3, Ercc6l, Erfe, Erh, Eri2, Esco2, Esd, Espl1, Esr2, Esrp1, Etfb,
Etv4, Evx1, Ewsr1, Exo1, Exo5, Exosc2, Exosc5, Exosc6, Ezh2, Faah, Fabp6, Fam107b, Fam117b, Fam13a, Fam162a, Fam184b, Fam222a, Fam3d, Fam98c, Fancd2, Fanci, Fat2, Fau, Fbl, Fbp1,
Fbxo21, Fbxo5, Fdx1, Fdxr, Fen1, Fetub, Fgfbp1, Fgfr3, fh, Fignl1, Fiz1, Fmo1, Fmo4, Foxa2, Foxm1, Foxn1, Foxq1, Foxred2, Fpgs, FTL, Fut1, Fut4, Fut9, Fxn, Fxyd3,
G6pc3, Gal3st1, Galm, Galnt6, Gar1, Gart, Gas6, Gcat, Gclc, Gclm, Gfus, Ggact, Ggt6, Ghrhr, Gins2, Gipc2, Gjb2, Gjb3, Gjb4, Gjb5, Gli1, Glt1d1, Gmds, Gmnn, Gnpnat1,
Gpatch4, Gpld1, Gpr83, Gpx2, Greb1, Greb1l, Grhl2, Grip2, Grwd1, Gss, Gsto1, Gtsf1, Guca2b, Gsr, H2ax, H2az1, H2az2, Hacd3, Hadh, Haus4, Hdac11, Hddc2, Hdgf, Hells, Hes6,
Hexb, Hgh1, Hhip, Hid1, Hint1, Hmga1, Hmga2, Hmgb2, Hmgb3, Hmgn2, Hnrnpa1, Hnrnpd, Hnrnpdl, Hoga1, Hook2, Hopx, Hoxa7, Hpgd, Hpn, Hrob, Hsd11b2, Hsd17b10, Hsd17b14, Hspa9, Hspd1,
Htatip2, Htr4, Hunk, Ica1, Idh1, Idh2, Idh3a, Idh3b, Ifi30, Ifrd2, Igbp1, Igdcc4, Igfn1, Ihh, Ikbkg, Il36g, Impdh2, Insrr, Ippk, Iqank1, Iqgap3, Isyna1, Itih2, Itih6, Ivd,
Jmjd7, Kansl2, Kcne3, Kcnmb3, Kcnn4, Kcnq1, Kdf1, Rbp2, Kdsr, Khsrp, Kics2, Kif11, Kif12, Kif14, Kif15, Kif18b, Kif20a, Kif22, Kif2c, Klhdc9, Klk15, Knstrn, Kntc1, Kpna2, Krt18,
Kti12, Lamtor2, Large2, Lars2, Lbr, Ldlrad3, Lfng, Lgals12, Lgals2, Lgals3, Lgr5, Lhpp, Lig1, Lipt2, Lmnb1, LOC728743, Lonp1, Lpar2, Lrfn4, Lrrc40, Lrrc8e, Lsm4, Lsr, Lyplal1, Mad2l1,
Mafg, Magohb, Maoa, Maob, Map3k21, Mcc, Mccc2, Mcee, Mcm10, Mcm2, Mcm3, Mcm5, Mcm6, Mcm7, Mcoln2, Mcrip2, Mecr, Med18, Melk, Mesp2, Metap1d, Mettl1, Mettl13, Mettl26, Mgst1,
Mgst2, Mgst3, Mia2, Micos13, Minar1, Mindy1, Mip, Mis18bp1, Mix23, Mlxipl, Mnx1, Mpst, Mri1, Mrm3, Mrpl12, Mrpl2, Mrpl28, Mrpl37, Mrpl44, Mrpl45, Mrpl49, Mrpl50, Mrpl52, Mrpl9, Mrps26,
Mrps28, Mrps35, Mrps9, Mrtfa, Mrto4, Msra, Mtarc2, Mthfd1, Mthfd1l, Mtx3, Mxd3, Myb, Mybl2, Mycl, Mycn, Naa10, Naaladl1, Naca, Naf1, Nanp, Nans, Nasp, Ncapd2, Ncapg, Ncaph, Ncaph2,
Ndc80, Ndfip2, Ndrg1, Ndufa10, Ndufb11, Ndufb5, Ndufs2, Neil3, Nek2, Neu2, Neurog3, Nfe2l3, Nfs1, Ngef, Nhlh1, Nhp2, Nifk, Nipsnap1, Nle1, Nme4, Nmnat3, Noa1, Nob1, Noc2l, Myc,
Nol9, Nop53, Nop56, Nop58, Nox1, Noxa1, Npc2, Nphs1, Npm1, Npm3, Npy1r, Nqo1, Nrarp, Nrm, Nsa2, Nsl1, Nsun2, Nt5c, Nucks1, Nucleolin, Nudt1, Nudt19, Nudt21, Nudt6, Nuf2,
Nup210, Nup43, Nusap1, Nxpe2, Nxpe4, Ociad2, Ocln, Oip5, Orc6, Otc, Mia, Oxa1l, Pa2g4, Pabpc1, Pabpc4, Pafah1b3, Pak6, Papss1, Parl, Pbk, Pcbd1, Pcbp2, Pccb, Pck2, Pclaf,
Pcna, Pcsk9, Pcyt2, Pdcd2, Pde8b, Pdia5, Pebp1, Pecr, Per3, Pex39, Pgap3, Pgd, Pgm1, Phb1, Phb2, Phf21b, Phgdh, Phlda2, Pi4k2b, Pidd1, Pif1, Pimreg, Pir, Pisd, Piwil4,
Pkdcc, Pkmyt1, Pkp1, Plac8l1, Plbd1, Plgrkt, Plk1, Plp2, Pm20d1, Pmf1, Pmm1, Pnliprp1, Pold2, Poldip2, Pole, Pole2, Poli, Rpa2, Polr1b, Polr1c, Polr1d, Polr2e, Rbp7, Polr2h, Polr3c, Polr3g,
Pou2af3, Ppa1, Ppa2, Ppan, Pparg, Ppat, Ppia, Ppp1r14b, Ppp1r14c, Ppp1r1b, Ppp2cb, Pradc1, Prdm14, Prdx1, Prdx3, Prdx4, Prelid1, Prelid2, Prim1, Prkcz, Prmt5, Prodh, Prorp, Prr15l, Prr5,
Prss8, Psmb1, Psrc1, Ptgr1, Ptma, Pus1, Pxylp1, Pycr3, Pyroxd2, Qars1, Qdpr, Qsox2, Qtgal, Qtrt1, Rab11fip4, Rab15, Rab3d, Racgap1, Rack1, Rad51ap1, Rad54b, Ramp1, Ranbp1, Rangrf, Rapgefl1,
Rasd2, Rcc1, Rcc2, Reep4, Reep6, Reg4, Repin1, Retsat, Rfc3, Rfc4, Rfc5, Rgcc, Rgn, Rida, Riox1, Ripply1, Rmi2, Rnase1, Rnaseh2a, Rnaseh2b, Rnf149, Rnf186, Rnf32, Rnf43, Rp9,
Rpia, Rpl10, Rpl10a, Rpl11, Rpl12, Rpl13, Rpl13a, Rpl14, Rpl15, Rpl17, Rpl18, Rpl18a, Rpl19, Rpl21, Rpl22, Rpl22l1, Rpl23, Rpl23a, Rpl24, Rpl26, Rpl27, Rpl27a, Rpl28, Rpl29, Rpl3,
Rpl30, Rpl31, Rpl32, Rpl34, Rpl35, Rpl35a, Rpl36, Rpl36a, Rpl36al, Rpl37a, Rpl38, Rpl39, Rpl4, Rpl41, Rpl5, Rpl6, Rpl7, Rpl7a, Rpl8, Rpl9, Rplp0, Rplp1, Rplp2, Rps10, Rps11, Rps13,
Rps15, Rps15a, Rps16, Rps17, Rps18, Rps19, Rps2, Rps20, Rps21, Rps23, Rps24, Rps25, Rps26, Rps27a, Rps28, Rps29, Rps3, Rps3a1, Rps4x, Rps5, Rps6, Rps7, Rps8, Rps9, Rpsa,
Rrm1, Rsad1, Rtcb, Rtkn, Ruvbl2, S100g, Sac3d1, Sack1g, Sack1h, Sae1, Samd13, Sapcd2, Saysd1, Scml4, Sdr42e1, Sdsl, Selenoh, Serbp1, SERF1B, Serpina9, Setd4, Aig1, Sfxn1, Sgf29, Sh3rf1,
Sh3rf2, Shcbp1, Shh, Shisa2, Shmt1, Sike1, Sinhcaf, Ska1, Ska3, Slain1, Slc12a2, Slc16a11, Slc16a12, Slc16a5, Slc16a9, Slc19a1, Slc1a4, Slc25a15, Slc25a3, Slc25a5, Slc27a2, Slc2a5, Slc34a1, Slc35a2, Slc35e3,
Slc35f2, Slc35g1, Slc37a4, Slc39a5, Slc44a3, Slc5a1, Slc5a6, Slc6a4, Slc7a11, Smim10l2a, Smim24, Smpx, Smyd2, Snrnp25, Snrpe, Snrpf, Snrpg, Sod1, Sox21, Spag5, Spc24, Spc25, Srsf2, Srsf6, Srxn1,
Sstr1, St3gal6, St6galnac2, Stard10, Stard7, Stmn1, Suclg1, Suclg2, Sult1a1, Sult2b1, Surf1, Syce2, Sypl1, Sytl1, Tab1, Tacc3, Taf10, Taf1d, Taf5l, Taldo1, Tamm41, Tarbp1, Tax1bp1, Tcaf2, Tcf19,
Tcp1, Tdg, Tdrd12, Tecr, Tedc1, Tef, Tfam, Tfap4, Thap4, Them4, Thoc3, Ticrr, Timm10, Timm50, Timm9, Timp4, Tinag, Tincr, Tk1, Tkfc, Tkt, Tlcd4, Tm4sf5, Tm6sf2, Tmed6,
Tmeff1, Tmem117, Tmem132c, Tmem205, Tmem234, Tmem267, Tmem41a, Tmem97, Tmem98, Tmt1b, Tnfaip8l1, Tns4, Tomm5, Top2a, Tpx2, Traip, Trappc6a, Treh, Trex2, Trim28, Trim59, Trit1, Trmt1, Troap, Trpv6,
Tsfm, Tsku, Tspan12, Tspan33, Tst, Tstd1, Ttk, Ttll6, Ttr, Tufm, Twnk, Txn2, Txndc16, Tyms, Ube2c, Ube2t, Uck2, Ucp2, Ugdh, Uhrf1, Ung, Upb1, Uqcr10, Uqcrc1, Uqcrc2,
Uqcrfs1, Utp14a, Vars1, Vdac1, Vdac3, Vdr, Vgll4, Blm, Vtcn1, Vwa2, Wdhd1, Wdr31, Wdr43, Wdr46, Wdr74, Wee1, Wfdc2, Wnk4, Xkr5, Rad51, Xrcc5, Xrcc6, Xylb, Ybx3, Yipf1,
Zfp146, Zfp629, Zfp90, Zkscan17

Down-regulated or lower (1263):
Itga1, Pcolce, Dst, Fgf23, S100a9, Gpx8, Dpysl3, Gpr161, Tacc1, Egfl7, Col18a1, Pxdn, Fam20a, Chrm2, Abcg1, Tln1, Lrg1, Rhob, Sfrp1, Tenm3, Adam12, Rassf2, Ltf, Grik3, Muc1,
Rnf144a, Kcna2, Ccdc136, Sod3, Zfp217, Fgl2, Slc4a8, Itga4, Sv2b, Gna14, Capn6, Tnc, Syngap1, Dzip1, Adgrg6, Sox10, Ntn1, Mpp2, Adamtsl3, Rgs4, Klhl4, Serpinh1, Tie1, Tshz3, Sulf2,
Tmem74, Wnt5a, Cacna1h, Ptger1, Gsdmd, Lpcat4, Elmo2, Rigi, Ccbe1, Celf2, Ldlrad4, Lpp, Ncam1, Paqr8, Gfra2, Cavin2, Crybg3, Pde9a, Npr1, Serpini1, Tat, Ccdc3, Zfp366, Sncaip, Antxr2,
Rai2, Herc6, Crtc3, Postn, Grk5, Nfil3, Fam171b, Il18bp, Islr, Rrbp1, Dip2c, Adgrg3, Atp2b3, Itpr1, Lama4, Castor2, Prrg3, Dzank1, Cdh13, Gria2, Slc43a3, Zbtb4, Cd36, Col3a1, Fndc3b,
Col15a1, Mtcl2, Hacd4, Nfatc4, Atp11a, Pakap, Slpi, Csmd1, Dgkb, Vim, Col13a1, Adamts19, Setd7, Eif4g3, Anxa5, St3gal2, Camk2n1, Flrt2, Plcl1, Lats2, Adarb1, Stom, Hdac9, Ceacam20, Dysf,
Ackr2, Rftn1, Tnfrsf1b, Oprk1, Pnma8b, Pea15a, Nav1, Penk, Arhgap6, ZNF449, Rps6ka2, Rilpl1, Spns2, Mvb12b, Tspan18, Sntb2, Trpv2, Il20ra, Prrt2, Olfml3, Fam219a, Abi3bp, Pcdh19, Ttc8, Drp2,
Ryr3, Tek, Arhgef15, Obsl1, Oxr1, Zfp385a, Trim47, Zyx, Stat1, Chrdl2, Duoxa2, Bace1, Il6st, Sema4c, Ggt5, Rasl11a, Lyst, Cldn5, Ano5, Pkhd1l1, Sacs, Steap4, Cntn1, Eda, Ttyh1,
Pdzrn3, Plpp3, Bend4, Adgra2, Timp2, Mest, Plekha4, Abca2, Entpd1, S1pr3, Dchs1, Kcnj5, Nkx2-3, Tap2, Pamr1, Zcchc24, Hgf, Atp1b2, Nbea, Atp2a2, Stk32a, Prkch, Kif1a, Map2, Gdf11,
Saxo1, Dram1, Stx1b, Tmem123, Bmpr2, Cald1, Hip1, Slc2a12, Col12a1, Asap3, Zfand5, Cilp, Slc34a2, Mmp8, Lrch2, Wasf1, Slc39a10, Icam2, Col6a1, Mgll, Tnfrsf11b, Gml, Sptssb, Tnfsf12, Foxs1,
Apbb1, Frem2, Sema3d, Parp8, Gpr146, Pmepa1, Aggf1, Usp13, Ntrk3, Cnksr2, Kcnb1, Evc2, Slc36a4, Fbxo10, Prima1, Cdh6, Cckar, Ncor2, Ryr2, Cpne2, Kcne4, Dhh, Ccdc88a, Gprc5b, Tuba1a,
Nfasc, Slc4a3, CCL21, Lingo2, Pcsk2, Adcyap1r1, Tshz2, Ndst4, Flt1, Mgat4c, Ntn4, Parp9, Tgfbr3, Hdac7, S100a4, Cacng7, Fzd3, Psip1, Socs3, Rab34, Cspg4, Adcy4, St8sia1, Hey2, Trib2,
Fzd1, Syde1, Olfml1, Dnah12, Adcy7, Pkd1, C1qtnf7, Dgki, Pls3, Map1b, Plat, Cyth4, Ptprb, Cdk17, Tmem150a, Loxl1, Dmbt1, Efs, Colec12, Fgf2, Cdh11, Bcl6, Btnl2, Ptprm, Rhbdl3,
Add2, Osmr, Mgp, Serping1, Lamb1, Pcsk1, Itm2a, Nos2, Myo9a, Galnt2, Dennd2b, Tgm2, Aspn, Cntnap1, Crispld2, Insyn1, Adcy5, Akap12, Bmal1, Egflam, Slco3a1, Dnm3, Stx11, Lama5, Timp1,
Piezo1, Bnc2, Zfta, Dmtn, Wwtr1, Ptk6, Csf3r, Selenon, Cdh2, Kalrn, Cacna1b, Sdc3, Ackr1, Rab6b, Ctsk, Zc3h12a, Slc39a4, Lyve1, Vwf, Serpinf1, Irf2bpl, Dab2, Ccdc80, Col5a1, Foxf2,
Nfkbiz, Aif1l, Rin3, Sox11, Capn13, Spink1, Rimklb, Plekho1, Abca5, Abcc9, Tmem47, Gxylt2, Mx1, Plscr4, Dhrs3, Heg1, Clic4, Kcnq3, Lrrn4cl, Pknox2, Epn2, Dock4, Smarca1, Mmrn2, Slc38a3,
Maf, Cpt1c, Ccdc8, Jak3, Tmem158, Mab21l2, Itgb3, Nacc2, Tmem200a, Col5a3, Pi16, Dynlt5, Sfrp4, Fbln2, Igfbp4, Slc39a6, Wnt2b, Myt1l, Aplnr, Slc17a6, Edil3, Dnah10, Filip1, Gfap, Dkk3,
Gipc3, Nsg1, Stard9, Nedd4, Pcdhga12, Ap1s2, Ankrd50, Thoc5, Tnfaip2, Col4a5, Stx2, Kif26b, Pygo1, Ehd2, Pja2, H3c13, Olfml2b, Bmp1, Scn3a, Ogfrl1, Col6a2, Plagl1, Nr2f1, Sntb1, Matn2,
Eif4e3, Prex1, C1qtnf1, Tc2n, Tcf21, Rem1, Cadm2, Jmy, Scara3, Pde10a, Dnah6, Lbp, Prune2, Adamts10, Pcdh7, Pdzd4, P4ha1, Scn5a, Cd248, Cav2, Syne1, Akap6, Slc16a7, Tmem184c, Pitpnc1,
Lrrn2, Lepr, Sgcd, Arhgef17, Cbx6, Plp1, Dnaaf9, Kcnma1, Tap1, Rgs9, Slc6a17, Slc5a7, Nin, Cadm3, Vopp1, Ccn4, Rasal2, Gna12, Abcc5, Lhfpl1, Tmc3, Ncald, Map3k7cl, Col1a1, Gprasp2,
Tcp11l1, Pde7b, Fmnl3, Elavl4, Megf10, Kif26a, Arrb2, Fam3b, Tnip3, Prss22, Setbp1, Unc80, Shank1, Caskin1, Cyyr1, Col4a1, Tnrc18, Foxc2, Abi2, Gpnmb, Sh2b2, Tmed8, Cfh, Tnfrsf8, Col4a2,
Nlrc5, Arhgap23, Arhgap35, Nrros, Gucy1a1, Bicc1, Pdpn, Fbln1, Fam78b, Foxp2, Parvb, Gpr84, Sostdc1, Pros1, Gnpda1, Rab8b, Ildr2, Nfkbie, P3h3, Scn3b, Duox2, Man1c1, Cmklr1, Cd300lf, Sirpa,
S1pr1, Pcp4l1, Aebp1, She, Larp6, Sbno2, Gnaz, Ecm2, Alpl, Msrb3, Chrdl1, Cnrip1, Hspa1a, Aldh1a3, Znfx1, Samd14, Phf24, Cacna1g, Tal1, Syt1, Cmtm3, Nr1h4, Apba1, Layn, Ackr3,
Map1a, Serpine2, Npr2, Msn, B4galt2, Ppm1l, Pde3b, Stxbp4, Hic1, Foxf1, Igfbp5, Pde4b, Vcl, Rxfp1, Pbx1, Emilin1, Plcb1, Gulp1, Mef2c, Cacna2d1, Plekhh2, Aff2, Slitrk2, Kcnj3, Calcrl,
Brsk1, Sema6b, Tcaf1, Gria4, Frmd6, Fstl1, Rassf8, Phldb2, Gja5, Ak4, Galnt13, Adamts4, Prr16, Cp, Hdc, Nrp2, Rerg, Hk2, Map7d1, Il4ra, Pcdhgb1, Adam23, Rgma, Olfm1, Unc79,
Flna, Kank4, Ano6, Lama2, Fam117a, Arhgef10, Gmnn, Mxra8, Pard6g, Myo5a, Gabrg3, Rit2, Gas1, Ppfibp1, Exoc3l2, Cdkl5, Axl, Lrrtm2, Snap91, Slc8a1, Meis2, Adam19, Nrp1, Ripor3, Ctps1,
Podxl, KIAA1614, Ddr2, Cdh3, Myh10, Strip2, Ptprt, Tnf, Gfra1, Plxnb3, Frzb, Insyn2b, Ehd3, Ebf1, Sppl2a, Arhgef12, Kif3c, Kcnip4, Selp, Wdr86, Rrad, Tgm1, Myo16, Adcy1, Chst11,
Pde1b, Dipk2b, Dmxl2, Itgav, Tnfsf13b, Fyn, Tbkbp1, Sdk2, Bgn, Mrgprf, Htr2b, Dlg4, Lgi2, Slc16a2, Nes, Adgrl1, Mmd2, Parp3, Ank2, Ahi1, Fndc4, Rnf150, St8sia5, Timp3, Trps1,
Fam110d, Plxnd1, Artn, Mapk4, Madcam1, Cyfip2, Tmem88, Clip4, Gda, Dpp10, Apba2, Ackr5, Fbn1, Reep1, Scoc, Ablim3, Hipk3, Hspg2, Zfpm2, Fn1, Tmem178b, P3h2, Pcdhgc3, Reck, Ppp1r12a,
Lsp1, Klhl13, Klf8, Rab3il1, Rab3c, Mmrn1, Angpt1, Agap2, Eng, Grb10, Mast4, Hmgcll1, Arhgef40, Kctd12, Plvap, Pcdhb14, Ikzf4, Slc12a4, Magee1, Tmem229a, Reln, Pglyrp1, Cyria, Celsr3, Hivep2,
Mdfic, Ankrd33b, Bmp6, Diaph2, Dse, Jcad, Zfp36, Sox18, Cdk14, Glis2, Abca1, Nhsl2, Efemp2, Ltbp1, Col5a2, Ppp1r18, Nlgn2, Tmtc1, Fam171a2, Chd5, Mpdz, Kcnn3, Adora1, Pi15, Adamts2,
Tgfbi, Trim9, Hcar1, Podn, Pitx1, Tlr4, Elk3, Arap3, Daam2, Stbd1, Qprt, Arsi, Armcx3, Pianp, Lama1, Cd109, Sv2c, Shank3, Spred3, Zeb2, Satb1, Col1a2, Nmnat2, Ptpn14, Lonrf2,
Arhgap10, Mcam, Gpc6, Mycbp2, Sox17, Rps27a, Abtb3, Plod2, Prelp, Tac1, Rarb, Uba7, Nid1, Zc3h12b, Pou6f1, Ecscr, Uggt2, Gpr153, Igf1, Cd38, Cxcl12, Fbxo32, Plet1, Ret, Cd34,
Ushbp1, Rspo3, Iapp, Zeb1, Grem2, Cdh5, Jam3, Adgrl3, Acacb, Clip3, Ltbp4, Caln1, Gli2, Agtpbp1, Nlgn3, Erln, Chl1, Ncs1, Celf3, Htr7, Erg, Tgfbr2, Sema3e, Spon1, Robo1,
Mr1, Rcn3, St6galnac5, Cep85l, Dennd2a, Mrc2, Fmnl2, Tmem45a, Nckap1, Ankrd45, Rgs1, Mmp19, Tpbgl, Igf2, Sik2, Spsb1, Cyp19a1, Robo4, Astn1, Sfrp5, S100a8, Kcnq4, Aldh1l2, Myo1c, Nap1l5,
Stat3, Cacnb2, Etv1, Scn7a, Wasf3, Aatk, Gabra3, Loxl3, Emp3, Emcn, Chsy1, Snap25, Tead1, Ncoa7, Arhgef6, Ifit2, Tspyl4, Tram2, Cygb, Eml5, Pde8a, Slit2, Mtcl3, Lix1l, Stk36,
Pip4k2a, Akt3, Rasgrf2, Ednra, Dcn, Sorcs1, Chrna3, Frem1, Nuak1, Anxa6, Adamts8, Rdh16, Zfp536, Nkd1, Ntng2, Cfp, Plekho2, Tacr1, Kdm7a, Dlc1, Gpc1, Fgd5, Igf2bp1, Ptprs, Tmod2,
Gimap4, Adam9, Sh3kbp1, Thsd7a, Ppm1e, Cacna1d, Afap1l2, Fbxl16, Trim15, Svep1, Shisa3, Lrrc8c, Nexn, Ncam2, Pclo, Rhobtb3, Kirrel1, Ido1, Npr3, Dact1, Lrrc3, Epha7, Ssbp2, Clvs1, Cxcl17,
Chd3, Cadm4, Cacna1c, Sipa1, Adamts12, Golm2, Sh3rf3, Col14a1, Niban1, Trpc1, Sele, Cdh8, Samd9l, Prg4, Gdf5, Zfp710, Sulf1, Pbxip1, Tubb6, Kcnj8, Emilin2, Vgf, Ttbk2, Creb3l2, Spon2,
Ggta1, Col8a1, Ccr2, Fzd4, Fermt2, Kcnd3, Parp14, Mmp27, Arhgap29, Nos3, Sparc, Galnt18, Tpst1, Spats2l, Armcx4, Chrd, Rgs5, Hmcn2, Rora, Gal3st4, Kcnh2, Lrp3, Map9, Plxdc2, Pdgfra,
Pcolce2, Pth1r, Dmd, Nrxn1, Atp2b4, Apcdd1, Cnksr3, Cpxm1, Vwc2, Has2, Cant1, Col23a1, Disp2, Wnt2, Macf1, Gpr162, Pcdhga4, Tm6sf1, P2ry14, Rbms3, Ptafr, St3gal1, Stab1, Sipa1l2, Plod1,
Kif5a, Sema3a, Prickle2, Mmp11, Ypel2, Icam1, Scn1b, Scn11a, Nupr1, Itih3, Tubb4a, Bhmt2, Amotl1, Acvrl1, Mybph, Muc2, Pkd2, Fgfr1, Rtl5, Thbd, Eno2, Stard13, Gnb4, Col27a1, Zbtb20,
Dhrs9, Rfx2, Arhgef25, Prex2, Atp8b2, Lgi4, Plcxd3, Ro60, Itpkb, Gnao1, A4galt, Egfl6, Tmcc2, Grem1, Xdh, Qki, Pecam1, Sox7, Afap1, Gfpt2, Ankrd13d, Vcam1, Aqp5, Bmpr1a, Slc15a2,
Gucy1b1, Cd47, Pcdhb15, Nxn, Fscn1, Gzmb, Lamc1, Adgra1, Maml2, Scube1, Evc, Cysltr1, Slit3, Nhs, Amigo2, Slc35f1, Krt80, Csf2rb, Pcdha8, Casr, Pla2r1, Faxc, Tanc2, Rel, Gpm6b,
Itgb1, Frmpd4, Filip1l, Dpt, Alkal1, Glipr2, Cercam, Samd5, Oas3, Gpr37l1, Rtp4, Mfap2, Zfp521, Tmem156, Sh3pxd2b, Trpc3, Trim6, Cdh19, Ms4a12, Rhobtb1, Vcan, Fmn2, Lox, Pou3f3, Isx,
Col6a3, Kctd15, Ldb2, Bpifb1, Ccl20, Syt11, Ano4, Kcnv1, Kif5c, Prkg1, Shc2, Armcx2, Cd55, Six1, Cped1, Kdr, Wnk1, Dixdc1, Oxsr1, Adamtsl1, Slc7a14, Pirt, Pde1a, Speg, Svil,
Jam2, Rtl3, Rgl1, P2rx1, Fam234b, Esam, Adamts6, Pkp4, Kcnab1, Prox1, Gli3, Lgals1, Cep170, Htra3, Appl1, Rbms1, Tecta, Ednrb, Spire1, Pde5a, Prrx1, Sema3g, Dmgdh, Itgb8, Dsel,
Abca9, Mfsd2a, Trim40, Fkbp10, Flt4, G0s2, Igfbp7, Ppp1r3c, Sobp, Thsd7b, Slitrk3, Fgf10, Bean1, Vsir, ZNF660, Mapk10, Mtss2, Antxr1, Cpa3, Vwa1, Sntg2, Dapk1, Lrrtm4, Lpgat1, Rragd,
Slc8a2, Sgcb, Tnxb, Il17c, Ets1, Lhx6, Epha3, Tprn, Macroh2a2, Man2a2, Nppc, Irag1, Rhoj, Adgrf5, Epdr1, Rcn1, Psmb8, Cd274, Ankrd6, Zfp423, Sfrp2, Stx1a, Cplane1, Slc44a4, Pdgfrb,
Notch2, Pfkfb3, Jph4, Cdc42bpa, Nos1, Fbln5, Tnr, Zfhx4, Fcer1g, Adam22, Prnp, Camkk2, Prickle1, Vmp1, Ttc28, P4ha3, Plxna1, Plekhb1, Rasip1, Fat4, Stxbp5l, Kcnk6, Runx1t1, Vgll3, Apob,
Grk3, Lmo2, Ust, Fam20c, Unc5c, Cntln, Efna5, Rgs7bp, Ssc5d, Nrcam, Pbx3, Lum, Capg, Slc15a3, Fat3, Fndc1, Gprasp1, Negr1, Kcna6, Nfkb2, Dennd5a, Lrrc32, Dtx3l, Hand1, Lmcd1,
Hdgfl3, Adamts5, Nkx3-2, Adgrd1, Mab21l1, Ltbp3, Meox2, Dnm1, Tll1, Bicd2, Ddah1, Phactr2, Kcnj10
